Organism: Homo sapiens
Source: Harmonizome dataset Tahoe Therapeutics Tahoe 100M Perturbation Atlas
Set type: drug perturbation
Association: gene-drug perturbation associations by differential expression of gene following drug perturbation
Measurement: gene expression by RNA-seq

Increased expression (100):
AKAP12, SERPINE2, HSPA5, RPL23, PTMA, RPS3, VIM, NPM1, TPT1, HNRNPA2B1, DST, NLGN1, TMSB10, ASPH, FMN1, HSP90AA1, HSP90AB1, RPL35A, HSP90B1, NAP1L1, ARHGAP5, CALM2, RPS6, PGK1, CANX,
STAT1, CTNNA1, CENPF, ARL6IP1, RPLP1, RPL12, FTL, RPL37A, PRRC2C, RPL34, XRCC6, HNRNPU, TMTC2, RPS24, HNRNPH1, RPS12, PDE4D, MT2A, B2M, RPL11, DDX5, TM4SF1, RAD21, YWHAZ, RPL31,
CTNNB1, CTTN, IFI16, RPL26, GARS1, LAMP2, EHBP1, RPL36, RPL32, RPS19, ALCAM, RPS13, PARP14, DSCAM, RPS21, AHNAK, RPL36A, RPS8, SIPA1L1, CBX3, RRBP1, ST13, LSAMP, AGAP1, ENO1,
PTPRM, KDM3A, SPTBN1, EIF1, ERC1, RPS27A, NF1, ZFAND3, MAGI3, LRRFIP1, LRMDA, NRG3, NAMPT, PITPNC1, RPS14, SERINC1, ARPC1B, NUCKS1, SLC39A11, CD63, ROBO1, TPI1, RPL38, RACK1, GNAI3

Decreased expression (100):
- GAPDH (glyceraldehyde-3-phosphate dehydrogenase)
- POTEF (POTE ankyrin domain family member F)
- PHLDA1 (pleckstrin homology like domain family A member 1)
- PABPC1 (poly(A) binding protein cytoplasmic 1)
- FN1 (fibronectin 1)
- NOTCH2 (notch receptor 2)
- FLNA (filamin A)
- SREBF2 (sterol regulatory element binding transcription factor 2)
- CLIP4 (CAP-Gly domain containing linker protein family member 4)
- LOC112694756 (uncharaterized LOC112694756)
- NDRG1 (N-myc downstream regulated 1)
- TENM1 (teneurin transmembrane protein 1)
- ICAM1 (intercellular adhesion molecule 1)
- MSN (moesin)
- PCBP2 (poly(rC) binding protein 2)
- PKM (pyruvate kinase M1/2)
- FRMD4A (FERM domain containing 4A)
- EEF2 (eukaryotic translation elongation factor 2)
- SOX10 (SRY-box transcription factor 10)
- P4HB (prolyl 4-hydroxylase subunit beta)
- TAPBP (TAP binding protein)
- HMGA1 (high mobility group AT-hook 1)
- IGFBP3 (insulin like growth factor binding protein 3)
- LGALS3BP (galectin 3 binding protein)
- SPARC (secreted protein acidic and cysteine rich)
- KIF5C (kinesin family member 5C)
- CYB5R3 (cytochrome b5 reductase 3)
- CLEC2D (C-type lectin domain family 2 member D)
- FHIT (fragile histidine triad diadenosine triphosphatase)
- CITED2 (Cbp/p300 interacting transactivator with ED-rich tail 2)
- VEGFA (vascular endothelial growth factor A)
- WASF2 (WASP family member 2)
- MEF2D (myocyte enhancer factor 2D)
- ADAM17 (ADAM metallopeptidase domain 17)
- GLS2 (glutaminase 2)
- CCNL1 (cyclin L1)
- TBK1 (TANK binding kinase 1)
- MIDEAS (mitotic deacetylase associated SANT domain protein)
- WWOX (WW domain containing oxidoreductase)
- ZMIZ2 (zinc finger MIZ-type containing 2)
- SERPINE1 (serpin family E member 1)
- FOSL1 (FOS like 1, AP-1 transcription factor subunit)
- ITGB5 (integrin subunit beta 5)
- KMT2D (lysine methyltransferase 2D)
- RHOBTB3 (Rho related BTB domain containing 3)
- PEA15 (proliferation and apoptosis adaptor protein 15)
- VAT1 (vesicle amine transport 1)
- FNDC3B (fibronectin type III domain containing 3B)
- AKAP9 (A-kinase anchoring protein 9)
- EP400 (E1A binding protein p400)
- ATXN2L (ataxin 2 like)
- KMT2E (lysine methyltransferase 2E (inactive))
- LDLRAD3 (low density lipoprotein receptor class A domain containing 3)
- TIMP2 (TIMP metallopeptidase inhibitor 2)
- PXDN (peroxidasin)
- RBPJ (recombination signal binding protein for immunoglobulin kappa J region)
- HELZ (helicase with zinc finger)
- PNPLA8 (patatin like domain 8, phospholipase A2)
- SLC2A1 (solute carrier family 2 member 1)
- TOB2 (transducer of ERBB2, 2)
- TP63 (tumor protein p63)
- BRD2 (bromodomain containing 2)
- GRN (granulin precursor)
- INTS1 (integrator complex subunit 1)
- COPA (coat protein complex I subunit alpha)
- CABIN1 (calcineurin binding protein 1)
- WBP2 (WW domain binding protein 2)
- SQSTM1 (sequestosome 1)
- NFKB2 (nuclear factor kappa B subunit 2)
- KLHL13 (kelch like family member 13)
- RARA (retinoic acid receptor alpha)
- EGR1 (early growth response 1)
- BPNT2 (3'(2'), 5'-bisphosphate nucleotidase 2)
- CALD1 (caldesmon 1)
- TSC22D2 (TSC22 domain family member 2)
- GTPBP1 (GTP binding protein 1)
- UBA6 (ubiquitin like modifier activating enzyme 6)
- BAG6 (BAG cochaperone 6)
- RNPS1 (RNA binding protein with serine rich domain 1)
- TMEM67 (transmembrane protein 67)
- RNF145 (ring finger protein 145)
- GPR137B (G protein-coupled receptor 137B)
- HERC1 (HECT and RLD domain containing E3 ubiquitin protein ligase family member 1)
- UBA1 (ubiquitin like modifier activating enzyme 1)
- NRDC (nardilysin convertase)
- SPRY4 (sprouty RTK signaling antagonist 4)
- CD68 (CD68 molecule)
- RBM28 (RNA binding motif protein 28)
- ZNF292 (zinc finger protein 292)
- NSUN6 (NOP2/Sun RNA methyltransferase 6)
- GGNBP2 (gametogenetin binding protein 2)
- ATN1 (atrophin 1)
- SF3A2 (splicing factor 3a subunit 2)
- ESYT2 (extended synaptotagmin 2)
- POM121C (POM121 transmembrane nucleoporin C)
- TLN1 (talin 1)
- TUBA1A (tubulin alpha 1a)
- OGT (O-linked N-acetylglucosamine (GlcNAc) transferase)
- SHISA5 (shisa family member 5)
- PHF14 (PHD finger protein 14)

Gene set: Gallic acid (hydrate)_SK-MEL-2
Gallic acid (hydrate) perturbation in SK-MEL-2 cell line (Tahoe Therapeutics)
